CPC009 MCF7 6H-BRD-K96704648-10.0
Homo sapiens, Enrichr library LINCS L1000 Chem Pert

Set type: genes differentially expressed after treatment with a drug or compound
Resource: https://clue.io/

Up-regulated or higher (50):
- DTL (denticleless E3 ubiquitin protein ligase adapter)
- ITGB4 (integrin subunit beta 4)
- GUCY1B2 (guanylate cyclase 1 soluble subunit beta 2 (pseudogene))
- DR1 (down-regulator of transcription 1)
- HMBS (hydroxymethylbilane synthase)
- HSPH1 (heat shock protein family H (Hsp110) member 1)
- GATA1 (GATA binding protein 1)
- GNA15 (G protein subunit alpha 15)
- ZNF839 (zinc finger protein 839)
- ABCA5 (ATP binding cassette subfamily A member 5)
- NRG1 (neuregulin 1)
- CYLD (CYLD lysine 63 deubiquitinase)
- ZNF862 (zinc finger protein 862)
- BNIP3 (BCL2 interacting protein 3)
- POLR1HASP (POLR1H antisense, pseudogene)
- DNAJC22 (DnaJ heat shock protein family (Hsp40) member C22)
- TMEM230 (transmembrane protein 230)
- LETM1 (leucine zipper and EF-hand containing transmembrane protein 1)
- CFH (complement factor H)
- MYCBP2 (MYC binding protein 2)
- NPAS2 (neuronal PAS domain protein 2)
- FAM149B1 (family with sequence similarity 149 member B1)
- CALCRL (calcitonin receptor like receptor)
- ADCYAP1 (adenylate cyclase activating polypeptide 1)
- CEP135 (centrosomal protein 135)
- EEF1D (eukaryotic translation elongation factor 1 delta)
- ABCA6 (ATP binding cassette subfamily A member 6)
- KAZN (kazrin, periplakin interacting protein)
- ATP2B1 (ATPase plasma membrane Ca2+ transporting 1)
- APOE (apolipoprotein E)
- CYP2A7 (cytochrome P450 family 2 subfamily A member 7)
- GAPDH (glyceraldehyde-3-phosphate dehydrogenase)
- NR3C1 (nuclear receptor subfamily 3 group C member 1)
- APEH (acylaminoacyl-peptide hydrolase)
- CNPY2 (canopy FGF signaling regulator 2)
- ADH5 (alcohol dehydrogenase 5 (class III), chi polypeptide)
- HS3ST1 (heparan sulfate-glucosamine 3-sulfotransferase 1)
- TBC1D1 (TBC1 domain family member 1)
- TAF4 (TATA-box binding protein associated factor 4)
- PRY (PTPN13 like Y-linked)
- XPNPEP2 (X-prolyl aminopeptidase 2)
- APOBR (apolipoprotein B receptor)
- OXSM (3-oxoacyl-ACP synthase, mitochondrial)
- ZPBP (zona pellucida binding protein)
- KHDRBS3 (KH RNA binding domain containing, signal transduction associated 3)
- GRN (granulin precursor)
- AKR7A3 (aldo-keto reductase family 7 member A3)
- KAT7 (lysine acetyltransferase 7)
- INPP4B (inositol polyphosphate-4-phosphatase type II B)
- GUCY1B1 (guanylate cyclase 1 soluble subunit beta 1)

Down-regulated or lower (23):
ABHD4 ALDH1A3 ALDH9A1 ALDOA ARHGAP28 ASGR1 CLEC1B CLEC2B EIF4A1 GDI2 HUS1 IL16 IL6ST KIAA0753 LST1 PGAP3 PLEKHH3 SMAD3 TUBB6 ZWILCH ZWINT ZXDB ZXDC
